Organism: Homo sapiens
Source: Enrichr library LINCS L1000 Chem Pert
Set type: genes differentially expressed after treatment with a drug or compound
Resource: https://clue.io/

Up-regulated or higher (164):
A4GALT, AASS, ACTG1, ADAM11, ADCY2, ADH5, AGBL5, AK2, AKAP8L, AKAP9, AKR1B1, ALDOB, AMZ2, ANGEL2, ANGPTL2, ANKRA2, ANP32A, ANXA2P1, AP2S1, AP3S2, APOE, APPBP2, ARHGEF3, ARHGEF6, ARIH1,
ATG4B, ATP1A1, ATP6V1E1, AURKA, BAP1, BATF, BBX, BEX4, BHMT2, BIRC5, BMP10, BMP8A, BSN, BSPRY, BTN3A3, C11ORF48, C11orf71, C1QA, C5, CACNG4, CACNG5, CAPRIN2, CBX3, CCDC25, CCDC59,
CCL25, CCND1, CCR3, CDHR1, CDK17, CEACAM7, CEP72, CFH, CHAF1B, CLEC16A, CLN3, CNGB3, CNTN1, COL11A2, COPZ2, COQ8A, CORIN, CRKL, CTF1, CYP2R1, CYP51A1, DAP, DCAF11, DDX18, DDX28,
DICER1, DKK3, DMD, DMWD, DNAI2, DND1, DSG2, DUSP5, EDA, EPOR, ERG, ERLIN1, EZH2, FABP5, FAM107A, FBL, FLNA, FLT1, FN1, FNBP1, FOXC2, FUS, GABRB3, GOSR2, H3C11,
H4C4, HADHA, HERC6, HLF, HLTF, HNF4G, HOMER2, HSP90B1, HSPH1, IGHM, ITGB3BP, ITPR1, JPT2, KIAA0753, KIF2C, KIF5C, LAP3, LOXL1, LRPAP1, LSM14A, MACROH2A1, MAN2B1, MAPRE3, MELK, MPC2,
MPIG6B, MTERF3, NALF2, NOSIP, NPHP4, NREP, NUP62, NUSAP1, P4HTM, PAX8, PHGDH, PIP4K2C, PKP3, POLG2, PPCDC, PRCP, PTK2B, REG1CP, REX1BD, RFX5, RITA1, RPAP1, SLC14A2, SLC27A3, SMC1A,
SMNDC1, SORBS3, STIMATE, TAF4, TMEM97, TSKU, UBE2C, UBE3B, UBQLN2, UBTD1, VWA7, WASHC3, ZNF512B, ZNF586

Down-regulated or lower (97):
ABCC8 ADK AFM AIF1 ALG6 ANKRD27 ARHGDIB ARID5B ASB1 ASB8 ASMT ATP2A3 ATP9A BLNK BLOC1S1 CACNA1I CAPNS1 CAPRIN1 CCL5 CD164 CD47 CDKL5 CEP164 CHIC2 CLDN9
CLN3 COPB2 COPS7B COPS8 COX11 COX7A2 COX7B CTTN CYP2A7P1 CYP2C9 DAXX DDR1 DNAJB1 DRD2 DSP EGFR EID1 ELK4 EPB41L2 EPS8L1 ERN1 ETF1 FGF18 FRMD4A GFPT1
GPR161 GPR88 GRK3 H2AC8 HESX1 HMBS HNRNPC HOXD11 HRH3 HROB HSPA13 ID4 IGSF3 KARS1 KCND3 KCNK7 KDELR2 KIAA0509 LINC01565 LMX1B LSR MAPKAPK2 MBD3 MPP3 MYL9
NAV2 NCAPD3 NENF NRP1 OR7A5 OXCT1 PGGT1B PIK3R4 PSME2 PTMA RPN1 SPAG7 SULT1E1 TRAPPC6A ZNF783 ZNF787 ZNF79 ZNF821 ZNF862 ZNHIT2 ZNHIT3 ZNHIT6

Gene list: CPC020 PC3 6H-BRD-A49848186-10.0
